Organism: Homo sapiens
Source: Enrichr library L1000 Kinase and GPCR Perturbations
Set type: genes differentially expressed after knockdown, knockout, mutation or overexpression of the named gene
Resource: https://clue.io/

Up-regulated or higher (300):
MBL1P, EPCIP, ZFPL1, ADAM17, RALGPS1, QKI, PTGER1, IGKC, EEF1G, ALDH1L1, ASIP, SLC9A7, OPN1SW, FUT3, CPT2, MRPL46, RPL34, ITGA2, HOXB8, IL21, SLC68A1, DRD4, RPL39, PCDHGA8, APIP,
KLHL12, BMP3, EXT1, DUS2, IGKV4-1, KRT12, TEX11, CEP83, GOLGA8G, BTN3A1, LSM7, CPVL, AKAP3, ISG20, AKAP11, AHSA1, POMT1, ABCC9, SMIM7, MSL2, B2M, BTN3A3, RTCB, STAM2, SMAP1,
UBE2G2, PAX1, MX1, XPNPEP3, SPAG11B, ZDHHC18, HOXB5, GPATCH4, EID1, RGS14, EIF3H, ITSN2, DTNB, ATAT1, TTF1, SFI1, HSP90AA1, TNNC1, WNT1, RPL32, PUM3, PIP4K2C, MRPL41, ABL1, SLC66A1,
NAB1, ETAA1, PDGFA, SUPT7L, KMT2A, IGKV1-5, QTMAN, CTAGE9, TRPC2, KIR3DX1, PLA2G6, GBX1, ZNF205-AS1, TANC2, MFAP3L, IL2RA, ZBTB7C, PPM1B, CBX8, MAP1LC3B, DYM, PAX8, APAF1, ZNF510, TKFC,
POLR2J4, HIVEP1, SCYL3, CHRM4, SLC1A4, CYTIP, CCDC25, PRLH, UPK2, FEZ2, CCDC134, INTS1, SCARF1, GART, TRAF3IP2, GOLGA6A, TAS2R7, PLEC, C11orf68, KRT33B, BRD7P3, LRRC20, GOSR1, SEMA7A, MED9,
TYW2, TRBC2, CGRRF1, FAM169A, ADK, HK1, TET3, CD22, FSCN2, TAS2R14, RPL36A, KCTD5, KLF4, NGRN, CNTRL, OTOF, INHA, SPTBN5, GPX5, RPL13, SLFN12, MMP8, FBXO3, CD1C, ZMIZ2,
RHBG, HR, ZNF189, WIZ, MYC, LRRC31, PRKCQ, TAF6L, NPFFR1, HEYL, THAP11, ATOSB, GTPBP4, RSAD2, KHDRBS3, GMEB1, KAT2A, IL36R, AIRE, RIBC2, GPR75, RPS6KA5, ARFRP1, ATXN3, TBC1D30,
POGZ, FAIM, PLEKHB2, DDX52, PSAT1, ADSL, CEP131, RBPJL, ADAM10, PMM1, CHRND, MEAK7, GNB5, PDHX, MYCNOS, EIF4A3, PSEN1, CR1, PRAMEF11, IL1A, AGAP1, HYDIN, TTC12, ADGRG1, RPSA,
LRRC8D, ORC3, STRN3, MYH10, DDR1, MTA1, PHLPP1, HTN1, FBXL6, ZNF839, MLLT1, RUSF1, RIOX2, IFT56, TAL1, FAM86B1, USP6, NPC1, CD80, ATXN2, KXD1, SOX5, DCT, NCR1, NAXD,
CLN8, NDUFA8, C1QL1, PREPL, COL19A1, FN3KRP, DLEC1, MBNL2, CSNK1D, MTMR8, ACTG1, HOXB9, STXBP6, TASL, SNRPE, GAS2L1, GPR68, IGHMBP2, UBXN6, TTLL5, HOXD9, CLCN4, ENTPD7, DPP8, MERTK,
TDRD12, EFL1, SYNJ1, PLXNB2, INHBA, ULBP2, SLC25A23, TNFRSF4, LOC100508797, FAM20B, RABGAP1L, SIM2, PAFAH1B2, GON4L, SARDH, AFDN, MYH15, SS18, LOC647070, TBC1D8, MAPK4, STOML1, MYRF, SIKE1, SYNM,
ADAR, LOC729799, EMSY, DGCR5, WDR46, BRSK2, SOX14, BTN2A2, DDX1, PSTPIP1, EEF1AKMT2, XYLB, ZNF587, RALGDS, KCNQ2, HADHB, AKAP8L, TRAF6, PPA1, PRB3, SLC4A5, ZNF197, TXNIP, CACNA2D1, DDR1-DT

Down-regulated or lower (300):
AAAS, AAK1, ABRAXAS2, ACAA2, ADAM5, ADAM8, ADAMTS6, ADGRE2, ADH7, ADPGK, ADRA2C, AKAP6, ANKZF1, APC2, APOE, AQP2, ARL4D, ARMCX5, ASAP3, ASCL2, ASIC2, ATF2, ATP8B3, ATXN2L, BAIAP3,
BAZ2B, BRINP2, C3, CAMK2G, CAPZB, CCDC28A, CCDC28B, CCDC82, CCN3, CD226, CDH20, CDH9, CDK13, CDK2, CDK5R2, CEP41, CHD8, CHRD, CKM, CMA1, CNGA3, CNKSR2, COX10, CPLX2, CPS1-IT1,
CREBZF, CROT, CRP, CRYGC, CSPP1, CSRP3, CST8, CXCR3, CXCR5, CYP2A7, CYP4A11, CYP4F12, DALRD3, DENND1A, DIAPH3, DNA2, DNAJB12, DNAJC11, DNAJC9, DOLPP1, DPH2, DYNC1LI1, EBLN2, EFNA2, EHMT1,
EMP2, EPO, ETV3, EXOC6B, FABP2, FAM131B, FAM66D, FANCG, FBXO9, FEV, FEZF2, FGD1, FGF6, FKBP1B, FLJ13224, FOXRED2, FRS3, FUT5, FZR1, GATA3, GET3, GFER, GGT5, GLE1, GLRA1,
GNAS, GOT1, GPR25, GPR31, GPR45, GRIK3, GSK3A, H1-6, H4C1, H4C7, HCG4B, HCRTR2, HECA, HES2, HEXB, HIF1A, HMGCS1, HMGXB3, HMHB1, HNF1A, HNF1B, HNF4A, HRC, HRH4, HTR1E,
HTR6, HTR7, ICMT, IDH3G, IFNA10, IFT74, IL11RA, IL1RAPL2, INO80B, INPP5D, INPP5K, IQCC, IRGC, JAK3, KCNA4, KCNC2, KCNG2, KCNH6, KCNMB2, KCNQ4, KIAA0408, KIF1A, KLF2, KMT2D, KPNA6,
KRT36, KRT37, KRT38, L1CAM, LEPR, LLPH, LMCD1, LMTK2, LOC100130354, LOC100131532, LOC399904, LOC440792, LPCAT4, LRRC37BP1, LTC4S, LY6G5C, LYRM9, MAGIX, MAP1LC3C, MAP2K2, MAP2K4, MAP7D3, MAPRE2, MBD4, MID1IP1,
MMP17, MSMO1, MTIF2, MTNR1B, MYBPC3, MYH7, MYO7B, NAGLU, NDUFAF5, NELFB, NELFE, NIPSNAP1, NOC2L, NPPB, NUFIP1, NUP205, OPCML, OR1E1, OR2J3, OR3A2, OR7A17, OTOR, PAGE4, PAK2, PAPPA2,
PAX9, PCYT1A, PDE1C, PDPR, PEX5L, PGP, PHF10, PHTF1, PIH1D1, PIM1, PKM, PLD2, PLEKHH3, PLXNA3, POLG2, POM121L2, POMC, PON1, POU6F1, PPP3CB, PRDM5, PRIM1, PRKAA2, PRKACG, PRORP,
PROS1, PROZ, PTGER3, PXDN, QTRT2, R3HDM4, RAB26, RAB27B, RAD51, RAP2A, RCC1L, RECQL5, RFTN1, RORB, RPL41, RPL7A, RPS14, RPS18, RPS24, SATB2, SCLY, SDC1, SEC14L4, SEM1, SERINC1,
SHOX, SHOX2, SIRPB1, SKAP2, SLC12A3, SLC30A5, SLC38A1, SLC39A8, SLC5A5, SNRPC, SNTB2, SNX7, SOCS1, SOX1, SP3P, SPAM1, SQSTM1, SSTR2, STAT4, STK11, TBCB, THPO, TM9SF4, TMED5, TMEM164,
TMPO, TNXB, TPMT, TRAPPC9, TRGV5, TRIP10, TRPA1, TTC1, TUBA1C, TUBA4A, TUBD1, TWF1, TXLNG, UQCR11, USF2, WRNIP1, XPNPEP2, ZBTB7A, ZC3H12A, ZDHHC6, ZNF287, ZNF350, ZNF428, ZNF771, ZXDB

Set: FZD6 knockdown 96h A375
